# PDLIM7

Organism: Homo sapiens
Source: Harmonizome dataset CM4AI KOLF21J CRISPRi Gene Perturbation Atlas
Set type: gene perturbation
Association: gene-gene perturbation associations by differential expression of gene A following perturbation of gene B
Measurement: gene expression by RNA-seq

PDZ and LIM domain 7 (enigma). The protein encoded by this gene is representative of a family of proteins composed of conserved PDZ and LIM domains. LIM domains are proposed to function in protein-protein recognition in a variety of contexts including gene transcription and development and in cytoskeletal interaction. The LIM domains of this protein bind to protein kinases, whereas the PDZ domain binds to actin filaments. The gene product is involved in the assembly of an actin filament-associated complex essential for transmission of ret/ptc2 mitogenic signaling. The biological function is likely to be that of an adapter, with the PDZ domain localizing the LIM-binding proteins to actin filaments of both skeletal muscle and nonmuscle tissues. Alternative splicing of this gene results in multiple transcript variants. [provided by RefSeq, Jul 2008] (NCBI Entrez Gene Database, 9260)

Increased expression (239):
OAS3, GLUD2, PRSS41, TM4SF1, CASP4, CLEC19A, GJB3, CSMD3, SIGLEC7, ASB12, DIRAS3, UGT1A8, FGL1, PCDHA8, LIPC, HHEX, ZNF98, KLHL35, SIX3, ABCC9, NYAP2, BLOC1S4, NXPH3, SHCBP1L, FBLN7,
TRIM73, FAM181B, RNF39, STAP1, PRSS21, GRM6, FXYD3, KRTAP13-4, AMIGO3, ZC2HC1B, ABRA, ATG4A, GALR2, REN, PTGFR, CXCL1, PPIAL4G, CD68, TTLL2, CRIP1, DLX4, MAGED4, SULT6B1, TMEM52B, DTHD1,
LOC124900192, CES4A, ROPN1B, ALX4, PNLIPRP1, FIMP1, PDF, FOXC1, FCMR, ZNF441, IMPG2, ATP5IF1, SPACA9, LY6S, ERLN, PRRT1B, CIMAP1D, LOC124903233, MDFIC2, SMIM45, CIBAR2, SOFU1, JAML, ARMCX5-GPRASP2, REP15,
OR7D2, SPDYC, PIWIL1, FAM186A, C1QL3, AWAT1, MEOX2, MEOX1, CD79B, ZBTB16, CLDN5, GJD4, EXOC3L1, MS4A5, LTB, ACE2, PP2D1, C7orf57, UTS2, PGLYRP2, TACR2, MS4A13, CDKN2C, MTNR1B, ACKR2,
AKR1B15, RSAD2, LCNL1, KLHL1, KCNS1, CTAGE9, ANKRD61, SCX, KCNK4, GAL3ST2, BATF2, CD177, HCAR1, HSF4, CYBB, SULT2A1, MFSD6L, CASS4, GABRR3, CCL17, ZCCHC12, SOSTDC1, CITED1, PLA2G2C, HLA-DMB,
HPGDS, LMX1B, C10orf105, GOLGA8R, NTN5, GSTA2, KIAA1210, CYP2C8, EGR3, C8B, IL9R, RIPPLY2, ANKRD55, DMRT1, RAD9B, TECRL, PRAP1, ZPLD1, XCR1, ZNF534, SLX1A, APOL5, DEFB134, GLT6D1, PTPN7,
CETP, FCAR, TGM7, APOL6, LRRC38, TCN1, SLITRK1, NLRP3, USP17L7, DBH, SGK2, POPDC2, SCN3A, CARNS1, NLRP6, TNFRSF19, ZNF446, DCLK2, LCP1, GAREM2, ART3, CA7, C2orf42, GPR141, ZNF576,
MTO1, VIPR2, PPP1R15A, ERO1B, MYH13, BBS7, ETV2, ACTG2, TYK2, MYL5, SCN1B, LOC122526780, TMEM139, PGA5, SH2D7, ATAD3C, RNF213, WNT4, PPP1R18, CYP2C18, TRAPPC3, TP53I11, TPK1, STON1, ITGA2,
AAR2, C19orf33, LDB1, NUP50, PRICKLE2, PDGFRA, ULK4, RPS25, PTPRR, ACTR3B, PIGA, KIAA0040, TMEM26, RIMOC1, CDC27, NLE1, LMBR1L, PTPRZ1, SMIM29, ATF3, PSMG3, FST, SMARCA5, RPS6KA2, CDK2AP1,
RABIF, NECTIN1, ACRV1, ARHGEF25, SMAP1, SCN4A, SIGMAR1, UBN2, C18orf32, TUBA4A, JPT1, DDX5, ACSF2, RABL6

Decreased expression (118):
PRADC1, CYP26A1, GABRR1, B3GNT4, STPG2, SLC52A2, CNBP, RASIP1, KCNE3, ADPRHL1, NUDT19, PRCD, SPDYE2B, SP6, TMC2, BOLL, PGM5, SPMIP2, DRP2, TMEM238L, DERPC, FMO2, C6orf118, CLIP4, IL15RA,
DNAI1, LHCGR, SLC5A4, MITF, GUCY2D, AQP3, DPRX, IL11, SSC5D, RASD2, RSPH10B, HLA-DOB, LRRIQ3, SPEF2, FCRLB, NOX3, GPR68, ADGRL2, HLA-G, SIK3, CDX4, FUT4, SIK1, GPR153, MSR1,
LMLN, PRTFDC1, MARCHF7, ACAA1, PTPRM, NEFL, XPO4, RTN2, NINL, MYL12B, UBXN11, SPATA32, THSD4, RIC8B, DNMT1, PRR19, NAV2, SBNO2, FBXO21, FAM193A, CKMT2, STAMBP, CYP3A7, TRIM38, BCKDHB,
OTUD7A, AGFG1, FGD1, CYRIB, PCDHA6, PRR5L, MOSMO, ZYX, IFITM1, WBP4, LMBRD2, IQUB, CDKN2D, TMT1A, PTCHD4, AGAP4, SLC43A2, TYMS, ZNF470, APBA2, MTMR6, PEX3, MOCS1, ZNF362, CTDSPL2,
LONRF1, GID4, ATP2B4, HAT1, EFHD1, EEF1A2, CHRNA3, STAG2, SCYL3, GIGYF2, SMAD5, INAFM2, CCDC8, PEX14, HOOK2, FBXO10, ASCC3, FAM149B1
